Organism: Homo sapiens
Source: Enrichr library Sciplex Drug Perturbation Signatures 2025
Set type: genes differentially expressed after treatment with a drug or compound
Resource: https://jaspar.elixir.no/

Up-regulated or higher (498):
AATF, ABCB9, ABHD18, ACD, ACER3, ACLY, ACVR1, ADAMTS6, ADCY8, ADGRB3, ADRM1, AFF1, AFG2A, AGAP3, AGO2, AHCTF1, AHI1, AIG1, AKAP9, AKIRIN2, ALDH1A2, ANKRD17, ANKRD26, ANKS6, ANXA4,
AP3S1, APBA2, APLP2, APOC1, ARFGEF1, ARFGEF2, ARHGEF6, ARID1A, ARID1B, ARMC8, ASCC1, ATG5, ATL2, ATP11B, ATP6V0A1, ATXN2, B4GALT5, BAHD1, BAZ1B, BBX, BCL2L13, BMP2K, BOD1L1, BRAT1, BRD7,
BRIP1, BST2, BTG1, BUB1B, BUD31, CALR, CALU, CBFA2T3, CCDC12, CCDC125, CCDC82, CCDC88A, CCT2, CCT3, CCT5, CD164, CD58, CD81, CDC23, CDK12, CDK8, CENPB, CENPF, CEP162, CEP350,
CFAP161, CHAF1B, CHCHD3, CHD1, CHD4, CHD6, CHEK2, CLCC1, CLCN3, CLEC16A, CLTC, CMC2, CMPK1, CNKSR3, COG5, COMMD1, COPB1, COPE, COX5B, COX8A, CREBBP, CSTF3, CTNNAL1, CUL5, CUX1,
CYTH3, DAGLB, DCTN2, DDX10, DDX3X, DDX6, DGCR8, DHCR24, DHX33, DIAPH1, DMXL1, DNAJC5, EBNA1BP2, EDEM3, EEA1, EEF1A1, EIF2S2, EIF3A, EIF3B, EIF3G, EIF3I, EIF4A1, EIF4G2, EIF4G3, ELF2,
ELL2, ELOVL6, ENO1, ENSA, EPG5, EPS15, EXOC6, EZR, FANCI, FARP2, FARSB, FBH1, FBXW7, FERMT3, FHL2, FNBP1, FOXK1, FUBP3, FYCO1, GAB2, GABRG3, GALNT10, GALNT11, GALNT15, GALNT5,
GAPDH, GARRE1, GFOD1, GIT2, GNAQ, GNB1, GNL2, GNPDA1, GNS, GOLGA2, GOLGA3, GOLGA4, GOSR1, GP6, GRB10, GSE1, H2BC15, HBE1, HDAC4, HDAC6, HDAC8, HECTD4, HIPK1, HM13, HNRNPF,
HSP90AA1, HSPA4, HSPB1, HUWE1, HYOU1, IARS1, ICMT, IFNAR1, IL10RB, INTS1, IPO7, IRAK1, IRF2BP2, ITGB1, ITPK1, ITSN1, IWS1, KAT6A, KAZN, KCNK5, KCNQ5, KDM1A, KDM6A, KIAA0232, KIAA1958,
KIDINS220, KIF13A, KIF2A, KLHL20, KMT2C, KMT2D, KPNA4, KSR1, LAMP1, LAPTM4B, LIMD1, LMLN, LNPEP, LOC112694756, LRIG2, LRPPRC, LRRFIP2, LYPLA1, MADD, MAN1A1, MAN1A2, MANBA, MAPK1, MAU2, MBD4,
MBNL1, MBNL2, MBOAT2, MCF2L2, MCM3AP, MCPH1, MED13, MEF2A, MICAL2, MIGA1, MINK1, MKLN1, MSN, MTDH, MTHFR, MTMR9, MTOR, MUSK, MYH9, MYO18B, NALF1, NCLN, NDUFS1, NDUFS5, NEDD4L,
NELFCD, NF1, NFATC3, NFIA, NIPAL3, NIPBL, NMT2, NOL7, NOL9, NQO2, NR2C2, NRDC, NT5DC3, NUB1, NUCB1, NUP107, NUP155, NUP188, NUP37, NUP88, NUP98, OGFOD1, ORAI2, OSBP, OSBPL8,
OXCT1, OXR1, P4HA1, P4HB, PA2G4, PABPC1, PARD3, PARD3B, PARP14, PCDHB16, PDCD11, PDIA5, PDXK, PEAK1, PES1, PEX14, PHIP, PIAS1, PIBF1, PIK3CB, PITRM1, PKN2, PKP4, PLEC, PLEKHA5,
PLIN3, PLOD3, POFUT3, POLK, POLR2E, POTEF, PPM1E, PPM1F, PPP1R12A, PPP2R5E, PPP6R2, PRAME, PRC1, PRDX1, PRKCB, PRKDC, PRMT7, PRPF40A, PRPF6, PRPSAP1, PRRC2C, PSIP1, PTBP3, PTK2B, PTMA,
PTP4A2, PTPN4, PTPRJ, PUM3, PYDC1, QKI, RAB27B, RAB28, RAB31, RAB3GAP2, RAP1B, RAPGEF1, RB1CC1, RBM15, RBM8A, RC3H1, RCC1, RCSD1, RERE, RFX2, RILPL1, RNASE1, RNF111, RNF149, RNF38,
RORA, RPL11, RPL14, RPL15, RPL36, RPL5, RPLP1, RPLP2, RPRD1A, RPS15, RPS27, RPS29, RRBP1, RSBN1, RSL1D1, SACS, SAMD4A, SARS2, SBNO1, SCAF4, SCAF8, SCAND3, SCARB1, SCLT1, SCMH1,
SEC63, SEPTIN11, SFPQ, SIRAL2, SKA2, SLC25A23, SLC2A3, SLC38A2, SLC39A14, SLC44A5, SLC4A2, SLC6A6, SLCO2B1, SLK, SLTM, SMARCC1, SMARCC2, SMCHD1, SMIM44, SMYD3, SNRNP200, SOS1, SPAG9, SPTBN1, SQLE,
SQSTM1, SRFBP1, SRPK2, SRSF3, SRSF4, ST6GAL1, STAT3, STAU2, STIL, STIM1, STT3A, STXBP5, SUGP2, SUMO1, TAB2, TAF1, TALDO1, TAOK3, TBL1X, TCF12, TFDP2, TFR2, TGFBR3, THUMPD2, TIMM17A,
TLE5, TLN1, TM9SF4, TMEM131L, TMEM192, TMEM59, TMX2, TNIK, TOPBP1, TPI1, TPX2, TRA2B, TRAP1, TRAPPC9, TRIM28, TRIM33, TRIM37, TRNAU1AP, TRPC4AP, TRPS1, TRRAP, TRUB2, TTBK2, TTLL12, TUBB,
TUSC3, TXLNG, U2SURP, UBAC2, UBC, UBE2K, UBE2L3, UBR3, UBR4, UBR5, UBTF, USP15, USP33, USP48, USP49, USP7, VAPA, VAPB, VIM, VPS72, WASF2, WASHC5, WDPCP, WDR13, WDR4,
WDR70, WDR76, WWC2, XPR1, YIF1B, YWHAE, YY1, ZCCHC7, ZDHHC17, ZDHHC5, ZEB2, ZFPM2, ZFYVE16, ZFYVE9, ZMPSTE24, ZMYM4, ZNF106, ZNF143, ZNF280B, ZNF385A, ZNF706, ZSCAN9, ZYX

Down-regulated or lower (498):
ABO, ACSM3, ACTN4, ADAMTSL4, ADARB1, ADGRE5, ADGRV1, ADIPOR2, ADNP, ADPGK, AGO3, AGPAT3, AGPAT5, AKAP10, ANKRD27, ANXA1, ANXA2, AOPEP, ARHGAP12, ARHGAP24, ARHGAP6, ARID3A, ARID4B, ARL15, ARL5A,
ARL8B, ATAD2, ATAD5, ATF5, ATG7, ATP1B3, ATP2B1, ATP5F1B, ATP5F1E, ATXN10, ATXN7L1, AUH, AVL9, BAZ2A, BCAT1, BCL2L1, BCOR, BCR, BICRAL, BIRC6, BLM, BLVRB, BMPR1A, BRCA2, BRD2,
BRI3BP, BSG, BTBD9, CABIN1, CADM2, CALCOCO2, CANT1, CAPN2, CAPZA2, CBL, CCND3, CCNY, CD151, CDC25C, CDC27, CDC42EP4, CDK17, CELF1, CENPP, CEP295, CHCHD10, CHD8, CLASP1, CLIC4, CLIP1,
CLIP2, CMC1, CMIP, CNOT10, COLGALT2, COMT, COP1, COPB2, CPEB1, CPED1, CPPED1, CPSF6, CREB5, CRKL, CSMD1, CSNK1A1, CSNK1D, CSNK2A2, CTBP2, CUL3, CYB561, CYTH1, DCAF1, DCAF10, DCAF12,
DCAF6, DCP1A, DDX46, DEAF1, DENND5A, DHDDS, DHRS7B, DIAPH3, DLG1, DNA2, DNAJC9, DOCK8, DPP8, DROSHA, DST, DYNC1LI1, DYNC2I1, DYRK1A, EEIG2, EIF2AK4, ELOVL5, EPB41, EPHB6, ERBIN, ERO1A,
ESRRB, ESYT2, EVL, EXT1, EZH2, FAM117A, FAM13A, FAM13B, FAM171A1, FAM178B, FARS2, FAXDC2, FBXL13, FBXO17, FBXO34, FGD6, FHIT, FKBP5, FLNB, FNDC3A, FNDC3B, FOXO3, GALNTL6, GAPVD1, GART,
GATAD2B, GBE1, GFPT1, GGA2, GMPR, GNGT1, GORASP2, GPBP1L1, GRIN2D, GSK3B, GTPBP10, GULP1, H2AC6, HBZ, HDGFL2, HEATR1, HERC1, HERC2, HERC4, HLCS, HMGCS1, HNRNPC, HNRNPH1, HNRNPLL, HNRNPU,
HOMER1, HOMER2, HP1BP3, HPCAL1, HSF1, HSPA5, IARS2, IDE, IFNAR2, IGF1R, IGF2BP2, IGF2BP3, IKZF1, ILRUN, IMMP2L, INTS6, INTS8, IQGAP1, IQGAP2, ITFG1, ITFG2, JARID2, JMJD1C, KANSL1, KAT6B,
KBTBD2, KCNAB2, KCTD20, KDM1B, KDM3B, KDM4B, KDM5B, KIAA0319L, KIF20B, KIF21A, KIFC3, KLF1, KLHDC10, KLHL22, KMT2E, KMT5B, KNL1, KPNB1, LARP4, LARS2, LBR, LCLAT1, LIMS1, LIN28B, LIN9,
LMBR1, LMTK2, LRBA, LRCH1, LRG1, LTAP1, LTN1, LUC7L, LYSMD3, MAGT1, MAML2, MAP2K5, MAP3K14, MAP3K5, MAP4, MAPK14, MARCHF3, MARK3, MCM10, MCM7, MECP2, MED13L, MED14, MED15, MED24,
METTL15, MFN2, MINDY2, MLLT10, MNAT1, MOB1B, MSANTD2, MSI2, MTCL2, MTMR12, MTPN, MYB, MYO18A, MYO19, MYO3B, NASP, NBAS, NCR3LG1, NDC1, NDE1, NEBL, NFATC2IP, NKTR, NLN, NME7,
NMT1, NOP58, NOSTRIN, NR2C1, NR3C1, NR6A1, NRF1, NSD1, NSD3, NSRP1, NSUN2, NUP160, NUSAP1, OGA, PAAF1, PAFAH1B1, PAICS, PARP1, PCNP, PCSK6, PDE4DIP, PDIA3, PDPK1, PDS5A, PFKFB3,
PFKL, PHACTR4, PHF12, PHKB, PHLPP1, PI4KA, PIK3C3, PIK3R4, PKIB, PLCL1, PLEKHB2, PMEPA1, PMS1, POLR1B, POM121C, PPARD, PPFIA1, PPIG, PPP2R3C, PPP2R5A, PPP2R5C, PPP4R1, PRELID2, PRKAR2B, PRKCA,
PRPF38A, PSMB1, PSMD2, PSME3IP1, PTCD3, PTH2R, PTPN7, PTPRA, PTPRS, PTTG1IP, PUF60, PUM2, PUS7, R3HDM1, RAB10, RAB11FIP1, RAB27A, RAB40C, RABGAP1L, RAC2, RAD51B, RALGAPA1, RALY, RARS1, RBM19,
RBM25, RBM6, RCOR1, REV3L, RFESD, RFWD3, RHAG, RHD, RHEB, RIPOR3, RLF, RNF19A, RNF213, RNGTT, RNPEP, RPL13A, RPL28, RPL30, RPL31, RPLP0, RPS12, RPS14, RPS18, RPS6KA5, RPS8,
RRAS2, RSF1, RTN4, S100PBP, SACK1A, SAMD8, SAP130, SATB2, SCAI, SCD, SEC13, SEC22A, SEC24D, SEMA4B, SENP7, SERPINA2, SERPINB6, SETD2, SETD5, SIPA1L3, SLC17A5, SLC20A2, SLC25A16, SLC25A21, SLC25A37,
SLC25A42, SLC27A5, SLC30A6, SLC35D4, SLC35F2, SLC38A1, SLC39A6, SLC44A2, SLC7A11, SLC9A8, SLF2, SLMAP, SMARCA4, SMC6, SND1, SNRNP40, SNRPC, SNX29, SORCS1, SPATA17, SPATS2L, SPG11, SPIDR, SPPL2A, SRGAP2C,
SSBP2, ST13, ST3GAL2, ST3GAL3, ST8SIA6, STARD4, STMP1, STON2, STRIP2, SUCLG2, SUPT3H, TAC4, TAF2, TATDN1, TBC1D5, TCF25, TEX2, TFG, THSD4, TIMP1, TJP1, TMED10, TMEM181, TMEM245, TMEM41B,
TMEM63A, TMEM94, TMOD1, TMOD3, TNFAIP8, TNNT1, TNPO2, TTC17, UBAC1, UBE2R2, UBE4A, UBL4A, UBXN4, UHRF2, UIMC1, UPF1, USP32, USP34, USP42, UVRAG, UXT, VPS13D, WDR27, WEE1, WWOX,
WWTR1, XIAP, XPO1, XPO6, XPOT, XRCC5, YLPM1, YWHAQ, ZBTB38, ZCCHC8, ZDHHC14, ZFAND6, ZMYND8, ZNF207, ZNF24, ZNF292, ZNF394, ZNF407, ZNF451, ZNF609, ZNF611, ZRANB3, ZSCAN5A

Gene set: K562 TOFACITINIB 1ΜM 24H
